Gene list: BRD-K83270677
Species: Homo sapiens
Database: Harmonizome dataset LINCS L1000 CMAP Chemical Perturbation Consensus Signatures
Set type: small molecule perturbation
Association: gene-small molecule associations by differential expression of gene following small molecule perturbation
Measurement: gene expression by L1000 assay

Increased expression (169):
CDC42EP4, LGALS3BP, TM9SF4, SLAMF1, ATP10A, RTP4, DDX60, RGS9, PFKM, LAMP3, DPP4, KIF1C, TGIF2, DAG1, NACC2, CDH6, SOX12, KLF13, CMAHP, IL15, XAF1, MGAT3, PRKCI, SLC16A5, MAP4K2,
RASSF7, KCNK15, OAS3, DBP, RNLS, ZMYM3, PEX6, MUC16, SPAG8, FOCAD, RNF31, PRMT2IP, PGLS, TASOR, CREB3L1, PAOX, RFXANK, XPC, NPR1, DMAC2, SORL1, TENM4, JCAD, MEIS1, PTTG1IP,
ST6GAL1, PARD3, ITPR2, ARAP1, RARRES2, SMG5, SPAG6, PLEKHF1, COL7A1, WNT2B, PDGFRB, MRC2, HCFC1R1, DIPK1A, CACNB3, MSI1, DOCK2, LOXL1, BCAT2, EXOSC10, BRD3, PRB3, OXT, DMD, ZNF444,
ABCC4, RSF1, ADAM19, DNAJC13, EXTL3, RPAP1, CD226, SLC52A1, OSBPL3, CCDC28B, MSLN, MAP4, CDC14B, TGM2, GPR107, SIX1, ASMTL, XYLT2, CDKN2A, IFIT1, CEACAM5, TM7SF3, IFI30, MN1, MAP2K2,
AMACR, SH3PXD2A, SPEF1, PSG4, TBC1D9B, APC2, RBM15B, SLC25A23, SLC12A8, SYNPO, POMT1, HEG1, APEH, MYOF, XRCC3, OAS2, RASGRP1, WFDC2, MTA1, TCEA1, AP2B1, ATP7A, HMHB1, SPON1, GAB2,
ASXL1, VPS13B, P2RX3, MGAT4B, SMARCAL1, STK17B, PTCD1, TMEM212, UBOX5, GNPAT, SMARCA4, SFTPD, PPL, POFUT1, CST2, RBPMS, WWC3, ASIC1, SLC34A2, VCAN, ZNF217, POLRMT, LRRK1, MX2, TSPAN12,
AASDHPPT, FMO3, ANKRD27, TBX6, DOK4, PURA, PTPRU, MBOAT2, CD207, USP20, CPLANE1, MAL, C3, SPTAN1, DOCK9, H6PD, ITGB8, ELF3, IFT140

Decreased expression (156):
MSRA, LGMN, CACYBP, ADGRA3, TSPAN13, ADAT1, MIS12, ARSB, HAO2, CAMP, HIBCH, DERL2, PIK3R3, STK32B, NRN1, SLC17A7, PNP, TMEM208, UAP1, CHIC2, TRMT2B, PROZ, CRYBB1, NECAP1, TSPAN15,
DPY19L1P1, ROPN1B, CEACAM8, GGA2, BPI, ODR4, DEFA4, HPCAL1, RALYL, SLC30A3, TMSB15A, TBC1D15, PRDM13, COL4A6, NTAN1, KRTAP5-8, PAK6, FBP1, BEX1, GINS2, SLC12A3, LRIF1, LAMA1, GNPDA1, BANP,
CHMP3, UBE2D3, NDUFAB1, RHPN1-AS1, FKBP14, YRDC, AKIRIN1, RXYLT1, UGT8, CD83, HSD17B7, KIAA0513, ETNK1, MMP8, FPR3, KCTD5, SDF2L1, BLZF1, UQCRC2, KIF5C, MAGT1, USP2, SKAP2, SHTN1, TCN2,
POLR2D, COX4I1, FCMR, PGLYRP1, IDI2-AS1, FCGRT, FBXW7, SPCS3, STAT3, TPMT, CRYAA, LEMD3, SLC12A2, EDN3, NPL, SLC5A2, DENND2D, KCNA4, HOMER1, BLNK, GABARAPL2, ORC6, HSPA4L, ACKR5, BET1,
KPNA6, EPX, ULBP2, STC2, HSD11B2, LIPF, MS4A3, CHCHD2, ANXA10, ATG12, BMP8A, ARMCX6, COQ10B, ZFP69B, DPP8, AP1AR, MOCS2, GUF1, PPFIA2, XPNPEP3, CMC2, CENPN, CYP27B1, EEF1AKMT3, NKX2-5,
MCTP1, KCNN1, SLC25A40, WDR45B, MMP16, CRY1, ALKBH1, GLRX2, WDR33, LDLR, BCAS2, AK4, SOD2, MPC2, PRG2, PGGT1B, E2F6, XBP1, RUBCNL, SERP1, SLC5A12, OSTM1, ASB7, ODC1, RASL11B,
HERPUD1, GPD1, NAB2, FICD, DGUOK, DNAJB1
